# Defense Peptide 1002 Sterile GSE100918 2

Organism: Mus musculus
Source: Enrichr library RNAseq Automatic GEO Signatures Mouse
Set type: genes differentially expressed between conditions of a GEO RNA-seq study

Up-regulated or higher (250):
Zfas1, Zfand5, Csf2ra, Trex1, Noc4l, Mob3a, Trib1, Timp1, Oaf, Urah, Lilrb4a, Slk, Krt16, Nolc1, Aqp3, Fgfbp1, Vav1, Cdcp1, Relb, Egr2, Cish, Arid5a, Trak2, Lcn2, Nfkbia,
Zdhhc18, Bach1, Itgam, Mmp9, Cwh43, Ptprc, Adamts5, Adamts1, Ldlr, Cfap43, Mt2, Fst, Smim3, Ptgir, Atf6, Nop56, Tnip1, Ddx21, Sfn, Pakap, Il10, Adam8, Samhd1, Srm, Rab20, Gm15459,
Blcap, Cd83, Ifitm3, Dusp6, Bhlhe40, Lrrfip2, St3gal1, Cytip, Mmp19, Ets1, Hif1a, Mak16, Dusp7, Srgn, Slc29a2, Midn, Angptl4, Nfkbie, Birc3, Uap1, Syk, Utp4, Stat3, Errfi1, Ccl4,
Junb, Tcim, Heatr1, Bcl3, Rhoc, Cemip2, Lyar, Ccl2, Gda, Ccl11, Phlda1, Crispld2, P2ry2, Rassf1, Ms4a6d, Tiparp, Pop1, Lipg, Gcc1, Tm4sf1, Hivep3, Cass4, Itga5, Hspa8, Rin1,
Gch1, Litaf, Osmr, Ifi204, Plek, Ptx3, Kdm6b, Tnc, Cxcr2, Odc1, Stom, Pfkfb4, Ier5, Icam1, Tnfrsf1b, Tyrobp, Has2, Bcl10, Rrp1b, Stat5a, Gm15280, Ptpn12, Il6st, Nfkb2, Hk3,
Malt1, Plscr1, Gpr132, Rnf19b, Lilrb4b, Il4ra, Tnfrsf12a, Tmem51, Lima1, Mapkapk2, Ltb4r1, Matcap2, Serpinb2, Ppp4r1, Lcp1, Fgl2, Zc3h12a, Ppp1r18, Tnfrsf1a, Jak2, Zfp36, Gcnt2, Mmp3, Tnfaip2, Grwd1,
Ccl9, Actb, Wdr43, Efhd2, Sdc4, Tlnrd1, Tgfb1, Nfkb1, Tjp2, Ier3, Il1b, Slc15a3, Gpr35, Ccn1, Socs1, Casp4, Rrs1, Tnfaip3, Rrp9, Bysl, Ptpn2, Kri1, Cd14, Slc66a2, Spry4,
Serpinb1a, Il17ra, Msn, Tgm2, Furin, Nop2, Myd88, Mxd1, Cd300lf, Tma16, Tatdn2, Hdc, Sell, Surf6, Dusp5, Aen, Adamts4, Nol10, Sting1, Il1rn, Plaur, Vcam1, Fosl2, Clec7a, Csrnp1,
Hbegf, Trpv3, Sema4d, Pde4b, B4galt5, Socs3, Eif1a, Pxdc1, Epha2, Ccr1, Eif4a1, Fgr, RP24-560O24.2, Hsp90aa1, Myo10, Dsg3, Cdk5r1, Ehd1, Pde12, Ptges, Slpi, Csf2rb, Mcoln2, Actg1, Sbno2,
Rrp12, Clic4, Adamts9, Shb, Ipmk, Ddx18, Stk40, Tuba1c, Cd53, Socs5, Rela, Ier2, Smox, Ptprj, Nup98, Mrc1, Map2k3, Ccl7, Csf2rb2, Cd44, Itga3, Map7d1, Ncf4, Zc3hav1

Down-regulated or lower (250):
2510009E07Rik, Abcc5, Abhd14b, Ablim3, Acad8, Acad9, Acbd4, Ache, Ackr4, Adamtsl5, Adcy6, Adh7, Aff3, Agfg2, Ago1, Ago4, Ahnak2, Aldh4a1, Ankmy2, Aph1b, Appl2, Arhgap24, Arhgef10, Art4, Arvcf,
Atf7ip, Atg13, Atosa, Atp2b4, Axin2, Bbox1, Bcl7a, Bmf, Brdt, C130074G19Rik, Cachd1, Calcoco1, Calm5, Camkk1, Camsap3, Capn1, Capn5, Capns2, Cat, Cavin2, Cbx4, Cbx7, Ccdc191, Ccdc3, Cdc25b,
Cdc42bpg, Cdca7l, Cdk19, Cdkn1b, Cdr2, Cirbp, Clec14a, Clip4, Col4a5, Crebrf, Ctdspl, Cyp2j9, Dapk1, Dbp, Dcaf8, Ddr1, Dgcr6, Dip2a, Dkk2, Gpt, Dst, Dzip1, Eef2k, Efna3, Efs,
Ehd2, Ell3, Hlf, Epb41l4b, Ephb6, Ephx1, Ezh1, F830045P16Rik, Fam117b, Fam168a, Fbxl20, Fgfr2, Foxq1, Frem2, Fstl3, Fzd7, Gas1, Gdpd2, Gga2, Gigyf1, Gjb5, Golim4, Gpr157, Gpsm2, Gucy1a1,
Gucy1b1, H1f0, H60c, Hmgn3, Hs3st6, Hyal1, Ift70b, Il17rd, Il20rb, Il22ra1, Inpp5k, Ints6l, Irs1, Itpr3, Kank2, Kazald1, Kctd15, Klc4, Klhl24, Krabd3, Ldaf1, Ldb1, Lgi4, Lgr6, Lrp4,
Lrrc45, Map3k1, Map3k4, Mat2b, Mccc2, Mesp2, Mfsd12, Mmp15, Mturn, Mxd4, Mylip, Narf, NAT6, Nbr1, Nedd4, Neurl1b, Nfib, Nfic, Nfix, Nhsl3, Nipal3, Npbwr1, Nuak1, Nynrin, Oas1f,
Osbpl1a, P2rx2, Palm, Paox, Paqr5, Pcgf2, Peli2, Per3, Pgap4, Phyhip, Pias3, Pik3ip1, Pik3r1, Pik3r2, Plch2, Plekha5, Plin3, Pnkd, Pnpla3, Pou3f1, Ppfibp2, Ppip5k1, Ppp4r1l-ps, Prkcz, Prom2,
Prr12, Prxl2b, Ptpn13, Ptpn14, Ptpn21, Pwwp2b, Pycard, Rab3d, Rab7b, Rapgefl1, Rassf7, Rbl2, Rere, Rgma, Rnf167, Rsrp1, Rxra, S1pr5, Sesn1, Sh3bp1, Sh3d19, Sh3rf2, Sh3yl1, Slc16a14, Slc22a4,
Slc25a27, Slc2a12, Slc38a9, Slc6a4, Slc6a9, Snx21, Sostdc1, Sptbn2, Srgap2, Ssbp2, Ssbp3, Stard10, Stard8, Sun1, Sytl1, Tanc1, Tef, Tfap2b, Tfdp2, Tgfb3, Thap3, Tjp3, Tmem184a, Tmem19, Tmem218,
Tmem35a, Tmem94, Tmt1a, Tnfrsf19, Tnrc6b, Tppp, Tril, Trim37, Tsc22d3, Tspan9, Ttc3, Tuft1, Vmac, Wdr19, Wdsub1, Wee1, Xpc, Ypel4, Zc3h6, Zer1, Zfp395, Zfp467, Zfp503, Zfp521, Zfp652

Study: GSE100918
